Organism: Homo sapiens
Source: Enrichr library LINCS L1000 Chem Pert
Set type: genes differentially expressed after treatment with a drug or compound
Resource: https://clue.io/

Up-regulated or higher (28):
HMGA2 INHBA SCGB2A2 FOSL1 SIK1 AMIGO2 MTF2 PLAT MSMO1 GATA3 TMEM45A CIAO3 CCL18 HMGCS1 BPGM SFRP1 IDI1 CTSZ AXL S100A7 SRGN DUSP2 CEP15 MLF1 GFPT2
SGK1 TFF1 CCN2

Down-regulated or lower (38):
MYBPC1 CASP1 HOXB2 CDC42 PBX3 PLAC8 SLC4A4 ADM DPP4 MINDY1 RHOBTB3 PLA2G2A ZNF395 MTSS1 CRYAB EXPH5 FRZB CAPN1 NEAT1 HBB PRDX2 GPX2 HOXA10 F13A1 HINT1
IRS2 GAS7 PPL SERPINB2 KAZN CX3CR1 CAST MEIS1 MID1 GNAL ENDOD1 CP ID1

Gene set: LJP007 HCC515 24H-masitinib-10
